Organism: Mus musculus (genes given as human orthologs)
Source: Harmonizome dataset GEO Signatures of Differentially Expressed Genes for Gene Perturbations
Set type: gene perturbation
Association: gene-gene associations by differential expression of gene A following perturbation of gene B
Measurement: gene expression by microarray

Increased expression (203):
ABCA9, ABCC3, ADAM11, ADAMTS1, ADAMTS18, ADAR, ADAT2, ADGRE1, AGT, ALDH1A1, ATE1, ATP4A, ATP6V1C2, ATXN10, B3GALT6, BDH1, CA4, CACNA2D3, CASR, CBFB, CD74, CDH22, CDV3, CENPB, CIB2,
CLTA, CNMD, CNP, COL23A1, COL7A1, COPE, COQ6, CORIN, CPA4, CPA6, CPEB1, CPS1, DCT, DCTN5, DDX3Y, DHX36, DLG5, DSC2, DZIP1, EDAR, EIF3G, ELAC2, ELMOD1, ENO2, ENPP6,
EPHX4, FAM107A, FAM110C, FAM13C, FAM227A, FAM78A, FAT2, FGF7, GABRA6, GABRD, GABRG1, GPR26, GPRC5D, GRIA3, HARBI1, HSD11B1, IL1RAPL2, IL23A, INPP4A, JAK1, KCNA1, KCNMB1, KDM2A, KDM5D, KIFBP,
KLC4, KMT5B, KRTAP4-3, LCP1, LDOC1, LGI3, LHX9, LRRC20, LZIC, MAG, MAGED1, MAL, MAL2, MARCHF11, MARCHF3, MAST1, MBP, MDM4, MEF2D, MFAP5, MINAR2, MMP9, MOBP, MOG, MPEG1,
MRPS17, MYBPC3, MYL6B, NAA10, NCKIPSD, NDUFA8, NEFH, NEU3, NEUROG3, NINJ2, NKRF, NLRC5, NMRAL1, NOS3, NRP2, NTSR2, NUDT19, OAZ3, OBI1, OMD, OR52A1, ORAI3, OVGP1, OXLD1, PAH,
PAOX, PCBP3, PCDH9, PDIK1L, PDLIM2, PEA15, PGPEP1L, PHF7, PHOSPHO2, PIGS, PKP1, PLEKHA3, PLEKHM2, PLLP, PLP1, POFUT4, POMC, POP4, PPP3R2, PRKCE, PSD2, PTGDS, PVALB, RAB11FIP5, RABEP1,
RAD51AP1, RASGRF1, REEP6, RFESD, RGS1, RGS8, RGS9, RNF112, RNF208, RYR2, S100B, SACK1E, SAFB, SAMD12, SEMA3G, SFT2D1, SH2D6, SLC17A7, SLC24A3, SLC2A6, SMUG1, SNRNP200, SOWAHB, SPEN, SPRY4,
SPRYD4, SST, STK24, SUCNR1, SYT12, TACC1, TAS2R4, THY1, TIFA, TMBIM1, TMEM151B, TMEM63C, TMX4, TSPAN4, TUBB4A, UGT8, USF3, VEGFD, XPO6, XRN1, YPEL5, ZBTB5, ZBTB8B, ZC3H4, ZDHHC22,
ZNF148, ZNF512, ZNF653

Decreased expression (274):
MPZ, EFCAB11, MCM6, SOSTDC1, ARL6IP5, COTL1, IFT80, SDHAF2, NAGK, MDFI, PEX5, R3HDM2, DPP6, SYT16, HTR2C, SPA17, HFE, WIF1, IGFBP2, PCDH8, PRKAR2A, TRPM3, ISOC1, EN1, FOXJ1,
ENPP2, AURKB, CRLF2, LYST, OTX2, MPST, PSAP, GCLC, HSD17B11, TUBB6, ECT2, CDC42SE1, EGFLAM, NSUN5, DRAXIN, IL33, JPT2, ENSA, MORC1, EXOC2, SLC26A11, TGFBI, CLIC6, HSPA4L, AMMECR1,
KCNJ13, DPP7, NPY2R, CLCN1, EPB42, BBS1, STRBP, TUB, PSMC1, EIF2S3, MRC1, CDH11, LVRN, ETV5, RPL3, ACKR5, ZNHIT3, MDFIC, CDC42EP2, RAD23B, ZSWIM3, PBDC1, HSPA4, FCRLA, PUS1,
MOXD1, WDR86, CTSK, DYNLRB2, GRAMD1B, CLDN2, SLC9B2, ATP1A1, TLCD2, DMP1, COL8A2, LBP, DUSP6, CCNE2, CSTB, HSD17B13, GIPC2, H19, AGFG2, ZAP70, OLIG3, KDELR1, KIAA0513, CLIC4, VAT1L,
ENKUR, UTP3, PRRC2C, LRATD2, ALB, FRAT1, RBP1, TMEM39B, PPM1N, PHLDB2, GPC2, FAM167A, ARPC2, TBCD, KCNE2, HSD11B2, PCDHB11, MMP16, AQP1, SLC38A10, MAX, CNTFR, THOC2, ABCG8, TDG,
SLC6A2, SLC4A5, FOLR1, CA12, SETD5, NDUFV2, MRPL15, MANBA, TMEM26, TMEM132D, SHROOM4, GAN, XCL1, TATDN2, COCH, SNX33, LYAR, ATP7A, CYTH1, DMAC1, LOC100507656, LAMTOR2, NRXN2, PCDHB3, DCAF10,
BBS5, LAMA2, CAPSL, ARNT2, AUH, ANAPC10, CHTF8, SPSB4, FAM110A, FHL5, NECAB1, CYP8B1, MGARP, CCN4, SAFB2, FREM1, DENND2D, FASTKD1, SVEP1, ZNHIT1, NUSAP1, PPP1R3B, PNPLA3, FANCF, RRAGA,
NLN, PRSS12, ARHGDIG, DNAL4, PKDCC, PLA2G1B, POSTN, COLEC12, TPD52L3, OLFML1, A2M, CALML4, RNF168, CRYBG3, RFX8, BTD, ZIC2, ZNF146, EXOSC4, RSL1D1, CDH26, TBL1X, CYP51A1, PCDHB15, FOXO1,
PRKAA1, TTC5, MACROD1, CA14, PCDHB16, NAA38, B3GALT2, SLC1A2, GAS2L3, CFL1, RNPC3, TAF15, TPCN2, CASP8AP2, DENND2A, TAF13, GPX8, BARX2, USP9Y, PPFIBP2, NID2, RANBP10, UBTF, SULF1, EEFSEC,
HAUS6, SLC4A2, NCKAP5, PI4K2A, COPS7B, KGD4, CPLX2, DLX2, PLA2G10, PDE1C, DNAH6, CELF3, SLC16A2, SEC23IP, ZMAT5, TNFRSF9, IQSEC3, DMTN, CYB561, RAI2, SHTN1, LRRC23, POP7, SYCE1L, MLF1,
TTR, RAB5C, RALY, FANK1, DLGAP3, DUSP1, UNC5D, FXYD1, ANO6, TARS2, VGLL4, SLMAP, ISLR2, LUM, PPP4C, CLEC3B, ARF6, CDKN2A, NEUROG2, COL8A1, MYO7A, ABCA4, YES1, GSX1

Gene set: CSTB_KO_GSE47516_677_mouse_mouse cerebellum P7
Study: GSE47516
Link: http://www.ncbi.nlm.nih.gov/geo/query/acc.cgi?acc=GSE47516
